MCF7 PD173074 10NM 24H
Homo sapiens, Enrichr library Sciplex Drug Perturbation Signatures 2025

Set type: genes differentially expressed after treatment with a drug or compound
Resource: https://jaspar.elixir.no/

Up-regulated or higher (498):
ABCA2, ABCA5, ABCC1, ABHD11, ACBD6, ACYP2, ADGRG6, ADI1, ADIPOR2, AEBP2, AGO2, AK1, AKAP9, ANAPC11, ANAPC5, ANK3, ANKRD13D, ANKRD17, ANP32B, AP2M1, APP, APPBP2, ARF1, ARF3, ARFGEF2,
ARHGAP35, ARID2, ARL5A, ARPC1B, ARPC2, ARPC5L, ARPP19, ASCC3, ATP2B1, ATP5F1B, ATP5MC2, ATP5MF, ATP6V0D1, ATRNL1, ATXN7L1, BASP1, BAZ2B, BCAP31, BCL2, BCL2L1, BICD1, BIRC6, BMPR2, BOD1, BPTF,
BRD3, BRI3BP, BRWD1, BTAF1, BTBD7, BTN3A3, CADM1, CALU, CANX, CCDC6, CCDC88C, CCT5, CD151, CD164, CD24, CDC42BPB, CDCA4, CDK14, CDK19, CDKAL1, CDYL2, CELSR1, CENPB, CEP152, CERS2,
CERS6, CERT1, CHD4, CHLSN, CHPF, CLASP1, CLASP2, CLDN3, CLIP1, CLTB, CLU, CMTM8, COBLL1, COL26A1, COL4A5, COPS9, COX4I1, COX8A, CPA6, CRADD, CSNK1G1, CTNND2, CTSD, CUL4B, CXXC5,
CYB561, DCDC2, DDAH1, DEK, DGKH, DHTKD1, DIAPH1, DNAH14, DNPEP, DPEP2, DPY19L4, DSCAM, DSPP, DSTYK, DYNC1H1, ECT2, EFCAB14, EGR1, EIF4G1, ELP4, ENO1, EPB41L5, EPHA4, EPHB4, ERBB4,
ERC1, ERC2, ETFA, EXOC3, FAF1, FANCI, FBH1, FBXW11, FNBP1, FNDC3B, FOXK2, FOXRED2, FREM2, FRMD5, FTH1, FTO, FTSJ3, FUT8, GAPDH, GINM1, GLB1, GLCCI1, GNAS, GNB1, GOLGB1,
GOLM2, GOLPH3L, GPC6, GPR137C, GRAMD1A, GREB1, GRINA, GRIPAP1, GSTCD, GSTM3, H2AC6, H3-3B, HACD3, HECTD4, HELLS, HELZ, HERC4, HIF1A, HMGB1, HNRNPL, HP1BP3, HS6ST3, HSP90B1, HUWE1, IFI6,
INO80, INTS1, INTS14, IQGAP1, IREB2, IRS1, ITCH, ITGA3, ITSN1, KCMF1, KDM5B, KHDC4, KIFBP, KLHDC10, KPNA6, KPNB1, KRIT1, KRT18, KRT8, KTN1, LAMC1, LAMTOR1, LAPTM4B, LARS2, LATS2,
LGALS3BP, LMBR1, LNX1, LOC102724023, LRIG1, LRPPRC, LRRC58, LTBP1, MACC1, MACROD2, MADD, MALRD1, MAN2A1, MAP3K2, MAP4K3, MAPKAP1, MARCHF6, MARCKSL1, MAST4, MBOAT7, MBTPS1, MCM4, MDGA2, MED13, METRN,
METTL2A, MICAL3, MINDY2, MIPOL1, MKI67, MLEC, MPHOSPH10, MPHOSPH9, MRPL13, MRPL41, MRPS18B, MSI2, MTCH2, MTDH, MTPN, MYO1E, MYO5A, MYOF, NAA50, NAALADL2, NCOA4, NECAB1, NEMF, NEMP1, NFE2L1,
NFX1, NGLY1, NHERF1, NOL10, NOP58, NOTCH3, NPAS3, NPDC1, NPM1, NR2C1, NR3C1, NRAS, NRBP1, NRF1, NRG3, NRIP1, OLA1, OPHN1, OS9, OSBP, OSBPL8, PA2G4, PABPC1, PACS2, PALS1,
PANK3, PAPOLA, PARK7, PARP4, PATJ, PAWR, PCDH7, PCED1B, PCGF3, PCNX1, PCNX2, PDAP1, PDE7A, PDIA6, PDZD8, PFKFB3, PFN1, PHACTR2, PHTF2, PIK3CB, PIP5K1A, PITPNC1, PJA2, PLCB1, PLEC,
PLOD2, PLXDC2, PLXNA4, PMEPA1, PNPLA8, PODXL, PPFIA1, PPM1D, PPM1G, PPP1R12B, PPP1R13B, PPP3CB, PREPL, PRLR, PROC, PRPF8, PSMA4, PTPN11, PTPN13, PUM2, PXDN, RAB31, RAB33B, RAB3D, RAB5A,
RABEP1, RABGAP1, RACK1, RAD23A, RAD23B, RAD51B, RAPGEFL1, RBBP6, RBBP8, RBM10, RBM14-RBM4, RBM25, RBM33, RBM39, RBMX, REEP5, RERE, RETREG1, RFNG, RMND1, RNPS1, RPL14, RPL21, RPL23, RPL32,
RPL34, RPL37A, RPL6, RPL7L1, RPL8, RPLP0, RPS2, RPS21, RPS4X, RPS6KB1, RPS8, RRBP1, RRP36, RSL24D1, RSRC1, S100A11, SACK1B, SAP30BP, SBNO1, SCAMP2, SCCPDH, SDC4, SERBP1, SERINC3, SET,
SF3B1, SFXN5, SGCG, SHANK2, SHTN1, SIGIRR, SIKE1, SIPA1L1, SIVA1, SLC16A6, SLC25A24, SLC38A1, SLC39A6, SLC39A9, SLC7A2, SLTM, SLX4IP, SMC1A, SMC3, SMG6, SMG7, SMIM44, SNRNP70, SNX29, SPATS2,
SPCS1, SPDEF, SPECC1, SPOPL, SPPL2A, SPTLC2, SREBF1, SRGAP1, SSH1, STK39, STRN3, SVIL, SYPL1, TAF7, TANC2, TAOK3, TASOR2, TASP1, TBC1D2B, TBC1D5, TBL1XR1, TBX2, TCF25, TEAD1, TENM3,
TENT4A, TGFB2, THBS1, TIMELESS, TIMM9, TJP1, TK1, TMEM168, TMEM179B, TMEM245, TMEM64, TMEM87A, TMSB10, TMTC3, TNKS2, TNPO1, TNPO2, TOB1, TOP2A, TOR1AIP1, TOR1AIP2, TP53, TPI1, TPT1, TRAK2,
TRAPPC9, TRIM37, TRIO, TRPC4AP, TTC1, TTC3, TTF2, TUBB, TXNDC16, UBE2E2, UBE2H, UBE2K, UBE3A, UBE3C, UBL4A, UBTD2, UBXN4, USP48, USP8, USP9X, UTP14C, VGLL4, VPS13A, VPS13B, VPS45,
WAC, WAPL, WDFY3, WIPF1, WNK1, WWC1, WWC3, WWP2, XIAP, XKR6, YEATS2, YME1L1, YWHAG, YY1, ZMYM4, ZMYND8, ZNF106, ZNF148, ZNF217, ZNF43, ZNF609, ZNRF1, ZSWIM5

Down-regulated or lower (498):
ABCA12, ABCC5, ABHD2, ABL1, ACACA, ACTG1, ACTN1, ADAM10, ADAMTS19, ADCY1, ADISSP, ADNP, AFF1, AGR2, AHCYL2, AKAP13, ALCAM, ALG8, ALMS1, ANKS1B, APBB2, APMAP, APOD, APOLD1, AREG,
ARHGAP11B, ARHGAP17, ARHGAP24, ARHGAP32, ARHGEF28, ARID4B, ARIH1, ARPC3, ASPM, ATG101, ATL2, ATP11A, ATP2A3, ATP8A2, ATP8B1, ATP9A, BAZ1A, BAZ2A, BBX, BCAR3, BCAS1, BCAS3, BCAS4, BICDL1, BLTP2,
BMPR1A, BRAF, BRIP1, CA12, CABIN1, CADPS2, CALML5, CAMK2G, CAMTA1, CAPRIN1, CAPZB, CARMIL1, CASTOR2, CCAR1, CCDC170, CCND1, CD58, CDC42SE2, CDH18, CDK4, CDYL, CELSR2, CENATAC, CENPF, CENPP,
CEP120, CFDP1, CHD1, CHD7, CHUK, CLIC4, CLNS1A, CLSTN2, CMIP, CNIH4, CNKSR3, COIL, COLGALT1, COPE, COX6C, COX7A2, COXFA4, CPSF4, CPT1A, CRKL, CSDE1, CSNK1A1, CSTPP1, CTBP2, CTNNBIP1,
CWC27, CYFIP1, CYP1B1, DAPK3, DBF4, DCAF7, DDOST, DDR1, DDX42, DDX5, DDX56, DDX6, DGCR2, DHCR7, DHX40, DIAPH2, DMPK, DNAJB6, DNAJC1, DOP1B, DPF2, DPYD, DTNA, ECPAS, EHMT1,
EIF3B, EIF3H, EIF4A3, EIF4G3, EMP2, ENAH, ENSA, EP400, EPB41L2, EPCAM, EPN2, ERCC1, ERCC6, ERLIN1, ERP44, ESR1, EVI5, EYA3, FAF2, FAM120B, FAM168A, FAM174B, FASN, FBXL2, FBXO42,
FBXW4, FHIT, FIS1, FKBP5, FKBP8, FMN1, FNIP2, FRMD6, FRS2, FRYL, FUS, FXYD3, FZR1, GAPVD1, GATA3, GFOD1, GFRA1, GGA2, GLG1, GLRA3, GNAQ, GNGT1, GOLGA2, GON4L, GOSR1,
GPRC5A, GPSM2, GRB2, GRID1, GSE1, GSK3B, H1-10, HACD2, HCFC1, HDAC8, HEATR1, HECW2, HLCS, HMGCS1, HMOX2, HNRNPC, HNRNPK, HNRNPUL1, HS3ST3A1, HSPA5, HSPB1, IDH2, IGBP1, IGF1R, IGFBP4,
IGFBP5, INPP4B, IP6K1, IQANK1, IQCK, ITGB1, ITGB4, IVD, JARID2, KDM4C, KHSRP, KIAA1671, KIF1B, KMT2A, LARGE1, LCMT1, LDLR, LDLRAD3, LIMA1, LITAF, LLGL2, LMNA, LOC112694756, LOXL2, LRBA,
LRP10, LYPD6B, MACROD1, MAML3, MAN1A1, MAN2B1, MAP3K20, MAP3K9, MAP4, MAP4K5, MAPK6, MAPK8, MDM2, MDM4, MED12L, MED15, MEF2A, MFSD11, MGAT4A, MIB1, MKLN1, MMS22L, MPP2, MPP7, MRTFA,
MTCL2, MTHFD1, MTMR14, MTSS1, MVD, MXD1, MYADM, MYO10, MYO1D, MYO6, MYO9A, MZT2B, N4BP2, N4BP2L2, NALF1, NANS, NAV1, NCBP2, NCKAP5, NCOA2, NCOA3, NCOR1, NDUFC2, NDUFS1, NECTIN2,
NEDD4L, NFATC3, NHLRC3, NHSL1, NKTR, NMD3, NOSIP, NR6A1, NRCAM, NSD1, NT5C2, NT5C3A, NT5DC1, NTN1, NUCB1, NUCKS1, NUDC, NUMB, NUP88, OSGIN2, PAN3, PARD3, PARD3B, PARD6B, PATZ1,
PCBD2, PCCA, PCDH9, PDLIM5, PDS5A, PER2, PGCKA1, PHC3, PHYKPL, PKIB, PKM, PKP4, PLEKHF2, POM121C, POU2F1, PPA2, PPIB, PPL, PPP1CA, PPP6C, PPP6R2, PRICKLE2, PRKAR2A, PRKCE, PRKCSH,
PRKDC, PRPF3, PRPF40A, PRR11, PSMD5, PTGES2, PTPN3, PTPRA, PTPRF, QSOX2, R3HDM2, RABGAP1L, RANBP17, RAPGEF1, RBM47, REPS1, RFX7, RGS12, RGS3, RMI1, RNASE12, RNF213, RNF24, RNGTT, RPL10A,
RPL15, RPL18, RPL28, RPL35, RPL39, RPL4, RPL7A, RPRD2, RPS10, RPS11, RPS13, RPS3, RPS5, RPS9, RREB1, RSBN1L, SAMD1, SAR1B, SARS2, SCAMP1, SCD, SCMH1, SCUBE2, SDK1, SEC11A,
SEMA3C, SEPTIN9, SERP1, SERPINA2, SETD5, SETDB1, SFXN2, SGPP1, SH3D19, SHROOM2, SIDT1, SIK3, SIPA1L3, SKP1, SLC12A2, SLC1A5, SLC25A25, SLC27A4, SLC35E3, SLC44A1, SLC4A10, SLC7A1, SLC9A7, SMAD6, SMARCA2,
SMC4, SMIM14, SMURF2, SMYD3, SNRNP200, SNX1, SORCS1, SORT1, SPG11, SPINT2, SPIRE1, SPTBN1, SREBF2, SRGAP2, SRSF10, SRSF5, SSH2, SSR2, ST6GALNAC2, STAM2, STARD13, STC2, STIM2, STK24, STRBP,
STXBP4, SUMF1, SUPT5H, SYAP1, SYTL2, TBC1D12, TBC1D9, TBCD, TCF12, TGOLN2, THSD4, TIMM23, TIMP1, TM9SF3, TMBIM6, TMCC1, TMEM117, TMEM150C, TMEM164, TMEM258, TMEM51, TMEM65, TMPO, TMPRSS4, TMTC2,
TNRC18, TOGARAM1, TOMM70, TOP1, TP53BP1, TPD52, TPR, TRAP1, TRAPPC10, TRERF1, TRIM44, TRIOBP, TRPM7, TRPS1, TTC27, TTC6, TUBD1, UBAP2, UBC, UBE4B, UBR5, UGDH, USP15, USP32, UTRN,
VCL, VDAC1, VMP1, VPS51, VTI1A, WDR20, WWOX, XBP1, XPR1, XRCC5, YWHAE, YWHAZ, ZBTB11, ZC3HAV1, ZCCHC8, ZDHHC20, ZDHHC7, ZFR, ZMYM2, ZNF292, ZNF429, ZNF566, ZNF785
